CRCGN009_HEPG2_24H:C19
Homo sapiens, Harmonizome dataset Carcinogenome Chemical Perturbation Carcinogenicity Signatures

mitoxantrone 20.0 um perturbation at 24 h in HEPG2 (Carcinogenome)

Set type: small molecule perturbation
Association: gene-small molecule perturbation associations by differential expression of gene following small molecule perturbation
Measurement: gene expression by L1000 assay

Increased expression (1000):
TIMP2, HEBP1, CDC45, CORO1A, UBE2L6, RRS1, DNMT3A, TRAPPC6A, RFNG, NR1H2, IFNAR1, CIAO3, TENT4A, PPP1R13B, TMEM109, SLC27A3, MSRA, SNX7, BAD, PTK2, STK10, DFFA, SHB, GHR, CCL2,
CCDC85B, CTSD, IL1B, MEST, LSR, FCHO1, MYBL2, PTK2B, FAIM, TP53, PIK3CA, PLA2G4A, TERT, NOTCH1, FUT1, CALM3, CPSF4, PRKX, RAI14, TGFB3, SFTPB, CARMIL1, SQOR, MCOLN1, BAMBI,
ADGRG1, ATP11B, SH3D19, ARL4C, GPC1, CAPN1, RTL8A, OXCT1, PRR15L, H1-5, TESK1, TCEA2, SCRN3, RB1, SH3BP5, SNX13, LYN, RIDA, H2BC21, TGFBR2, ETS1, JCAD, LPAR3, DPH2, CEBPD,
U2AF2, LRFN3, EPHB2, IFT54, TOMM40, RPS6KA6, TOMM34, LAGE3, TMEM259, MMRN2, MAGI2, H2AJ, CNOT3, RGCC, TMEM160, TOP6BL, FABP3, SMIM40, STX4, BUB1B, SPRYD7, INA, MYL9, RBM8A, AOC1,
RSU1, FGD1, CDIP1, MAMLD1, BAX, TRHDE, SOX18, BCO1, POLR2E, PSMD9, PTMS, MTFR1, ACKR3, PCDHGA11, GPR85, RBBP9, ERI3, DGCR6L, BPHL, CLIC5, HMGA1, FBXL12, FLT4, BTG3, ZFP36,
ARHGEF16, ROGDI, MYO1D, CYCS, PCLO, CYP4B1, MYH15, PSME3IP1, GBX2, KIRREL1, RNF186, PPDPF, RAB11FIP1, PLP2, DPYSL3, OGDH, IQGAP1, EPN3, HTRA1, NR2F6, ZIC3, SOCS2, PPT1, CACNA2D1, KL,
COBLL1, LINC02854, PTPRU, L1TD1, EXD3, DNAJC28, MYCL, RFX3, KCNA1, MMP24, HSD17B10, TAB1, FGF5, EDN1, SCYL2, ZNF219, FEZF2, CLCA1, HSPB1, MPC2, PCK1, PSENEN, PRDM9, S100G, GABRA4,
RAPGEF1, ABHD17A, CA4, RBFOX1, TBX4, KIAA0930, CD200R1, NCS1, PPM1E, ESRP1, RIPPLY2-CYB5R4, MID2, SLC5A12, PRKAG2, NUCB1, HSF1, GJA4, AP2S1, HPCAL1, HEMK2, FAABTP, FRMPD1, C2CD2, CDX1, ITSN1,
RPS6KA2, FRMPD4, ZG16, DGKB, EMX1, RAB43, HTATSF1, SEPTIN5, FGFR2, SLC6A9, EML1, IMPG2, PTPN14, AMDHD2, KIF26B, HPSE, GARRE1, TMEM35A, GFOD1, CYTH3, NR5A2, GDAP1, C5AR2, RUBCNL, NPVF,
CDH12, KDR, KCNJ2, PMM2, KCNB2, RTN2, LRRC19, ZNF141, SLC26A4, VEGFB, BEST2, KCNH6, IMPACT, BMPR2, USP53, WASHC5, USP5, AIPL1, MARK4, ARMCX4, PGAP4, MOK, PRAMEF10, ITFG1, RAB1B,
GRB7, SOX2, VAMP7, GHRH, PDE6H, KCNF1, TBC1D30, CAMSAP2, SLC25A1, PLPBP, TSC22D3, PLS3, OTULINL, TAS2R9, CYB5R3, ADI1, BEX3, F2RL2, COL4A1, KCNAB1, CLPTM1, TEX261, IMPG1, CCDC144A, VSX1,
NUCB2, PCDH8, TMSB15C, PSMB10, PPP4C, ARHGAP8, FAM246A, KIAA0408, TRIM49B, CNTNAP3B, NPHS1, LMAN1L, POU3F4, CHODL, ANGPTL2, S100A14, SPINK4, ST18, MAGEB3, NALF1, FSCN2, KCNA4, UBE2W, RAC2, SYNPO,
HSPBP1, MYO1B, SLC2A11, MMP15, FGF12, NMU, COL8A2, ARHGDIA, OLFM4, RNF103-CHMP3, NELL1, SPINT4, ECHDC3, CAB39L, MAPK3, SPTBN2, POU6F2, OR3A2, SLC4A5, HRK, H2BC3, GLYR1, ZNF362, DACH1, GDAP2,
HSPG2, NTF3, TNNT3, LOXL1, PDE5A, OR3A1, AP3B2, BTC, CIB2, CACNA2D2, SLITRK2, PLA2G2F, WDR62, HPGDS, GPR32, HOXA2, HNF4G, ELAC1, TAS2R16, RAD21L1, ADIRF, CDX2, CYSLTR1, ST8SIA3, TEX13A,
CSPG4, PTPRB, MORN1, TAGLN3, ATP6V1B1, CTNND1, MOB3B, CHRNB4, RTL10, OTUD7B, PFN2, H1-2, KCNS3, AKT3, TPD52L2, ADAMTS20, PACS1, HTR6, IFT57, SLC16A2, MBOAT2, FKBP4, EPS8L1, SLC5A4, DCTN1,
MARK1, GNGT1, UNC13A, RIC3, UBE2M, SAMD4B, GADD45A, CAV2, ATP5F1D, ARHGAP35, CLTB, CYB561, TFDP3, TEX15, NSD1, CRIPTO3, AP4E1, SLC6A3, SLC12A3, ECM2, CCDC121, CAMK1D, APOL5, NOTCH4, KLF8,
SARM1, TIGD6, SYNDIG1, FOXD2, PECAM1, DBNDD1, AP1S1, KCNIP2, NMBR, INPP5K, DBN1, SCMH1, DGCR2, TCF7L1, NTAN1, KRT3, WRNIP1, FSHR, FRAS1, PRDM14, CRX, EBF2, ARMCX5-GPRASP2, CAV1, LYPLA1-TCEA1,
GABRA3, THSD4, EPAS1, PBLD, EPHA3, PDAP1, IGFBP3, NRP1, GRAPL, SLC19A3, GPLD1, FGFR4, PRKG1, INSL5, GPR176, SFRP5, UFD1, ERC2, NEU2, DEXI, RGS20, CABP5, CDC42EP3, CHST1, RHBDF1,
RAB21, TEP1, MTMR1, SIX3, DCUN1D4, SORCS3, MEF2C, ACTL6B, H2BC17, SCGN, KRTAP9-9, NACAD, GPR153, ONECUT1, LAMP3, OCRL, FGF18, REM1, TIAM1, TLX2, PSMC3, GPC5, ZFYVE21, E2F2, EN1,
ESM1, RHBDL1, XPNPEP3, SPHK2, ICAM5, MED25, TNFSF15, AVPR2, CDK4, PRKRA, PTPRF, PAFAH1B3, RBM42, NPR1, KCNG1, OR2J2, TMEM212, CYP39A1, TIMP3, CBLN1, GAS6, CDC37, KERA, TNIP1, VN1R1,
NHLH2, GPR137, BORCS8, ACO1, CLEC5A, KANK3, AMELY, F8A2, GPR87, MYEF2, ZXDB, PPIE, CPTP, MYCT1, FBXL7, PPP1R14B, H1-4, ASCL2, LILRA4, MAP7, KIAA1614, SHROOM2, TEF, PSPN, KRTAP2-3,
PPL, HECTD3, ZNF623, ZNF749, LGI1, GSTA1, MMP1, GALR1, NEUROG2, CYSLTR2, SCARF1, LHCGR, GRM8, TAPT1, ARL2, PDE6C, CEMP1, COQ8B, IFNA8, TDRD3, CFAP43, MAF, KCNJ5, STAP2, SCARB1,
PAQR5, EML3, FABP2, GNL1, CSTPP1, TRPM3, NMUR1, MPDU1, SPTLC3, SLC17A4, MOCS1, VAC14, NHERF2, CHN1, SCG3, PURG, HCFC1R1, SLC27A6, CDHR5, KCNB1, ASPA, PPARG, TJP3, GSC2, ECH1,
PLEKHG6, TRPM1, ZNF613, MKRN3, PCSK2, GRIN2B, CEBPZ, PAPOLB, SOX11, FOXM1, S100A10, AMPH, SLC25A30, PXDN, SLC2A4RG, OPN1MW3, STRN, DNAJB2, PROCR, CHST4, ZNF205, ADH1C, NFKBIB, PRMT8, PPP5C,
ZNF589, SLC30A4, RAMP2, ROBO3, ATP1B4, GLRA3, SDF4, IQCK, PROP1, HSD11B2, ADAMTS6, H1-10, NBEA, TRIM49D2, PDPN, VAV2, LCN2, NKX6-1, ART4, ZNF234, PNLIPRP2, TAS2R4, IGFBP5, PTH1R, RNLS,
POU4F3, CHI3L1, FRZB, SFT2D2, METTL8, LRRC49, HTR1E, COPZ2, SRD5A3, ABCG4, CREG1, LMBR1, MROH9, SIPA1L3, TAPBP, SYNJ2BP, ARHGAP28, CAPN9, CCRL2, PPARA, MAPK1, DNAJB5, TRPV5, BTK, COLEC10,
SLC16A8, STIMATE, BICDL1, NOX3, SART1, GNB2, KHDRBS2, CALCR, H2BC14, STMN3, MMP24OS, ITM2C, TRAPPC9, HRAS, CPLANE1, INPP5B, SYP, GHSR, IFNA1, VHL, ST3GAL5, TAS2R7, RUSF1, EMCN, CRMP1,
PRSS16, DEFA5, DYNC2LI1, RTL8C, B3GALT1, ISOC2, ARL15, NRSN2, SLC35B1, TLN2, MAB21L2, GNG4, ARMCX2, COL8A1, PDE12, ESRRG, ELMO3, NOL4, MAGEB4, PTGS2, EMP2, MOSPD3, INTS1, GUCY2C, IFT70A,
RIPOR1, POLD1, DKK3, UGT8, DUSP28, ZMYM2, GINS4, RFPL1, MS4A2, MAPK8IP1, KRT37, NPHP1, ANTKMT, HCN4, CLDN14, CTBP2, TMEM156, TSPAN12, DRD1, ITIH5, EFNB3, ADRA1A, ARNT2, PNPLA3, ZNF407,
THAP4, SEMA3D, PLCE1, SCNN1A, CCNK, KCNJ1, GRIK1, INPP4B, PSG4, ATP12A, IKBKB, SCT, TP53BP2, OMD, PROZ, TMLHE, SPACA1, IFNA5, GRHL2, BET1L, WDR7, AURKB, KIAA1549L, MUC2, STARD8,
AGBL3, EPB41L5, HTR7, BNC1, ZNF80, NIPAL3, RTN1, HUNK, ADRA1B, PCBD1, FLT1, ADGRF5, MTMR7, SUGCT, TRO, ATP8B3, ULBP1, EPHA7, RIMS3, SCIN, KATNB1, OR2F2, MTIF2, ELAVL2, TFAP2A,
LMTK2, IGFBP2, ANXA11, ATG3, FAM149B1, IL37, GPR45, F11R, NUDT15, PALM, CEP72, MC5R, PEX5L, ANO2, ZBED2, ADTRP, TREH, KLK13, CASS4, DLK2, WIZ, PSG7, KCNJ15, EXOC5, SOX14,
MOGAT3, TMEM158, TCP10L, GPRASP1, PRKN, GPER1, DUSP4, SPRING1, INTS8, RRH, ZNF157, AKT2, RPGRIP1L, TLX1, REG1B, ZFP36L2, USH2A, MAPK11, NKAIN1, ACADL, AGPAT2, MGAM2, GBA3, HYI, TUBB2B,
ZNF154, TRAP1, BARX1, THAP10, SYBU, LAMB4, MYO3A, VGLL3, ZKSCAN8, RALYL, FZD1, INTS9, MMP2, IKZF4, PLXNA2, CMC4, ACVRL1, UGT1A8, LRRC8B, SLC1A7, CEP112, CNKSR2, NFIX, ASPN, PPP6R1,
GABRR1, CYP4A11, RIPPLY3, THOC6, FMNL3, TLR3, SNAP29, PLVAP, ACOXL, KCNK10, OPRK1, HPCA, RAVER2, LUZP4, GRIK4, TPD52-MRPS28, OR2B2, AAMP, SLC34A1, HAO2, RABL3, RBKS, IFNA2, NRBP1, NRIP2,
TMEM40, MASP1, ARHGEF9, ADCYAP1, PRSS12, GLRA1, APOE, HRH4, ARRB2, MAP2K7, SDC3, PLEKHA2, KIAA0319, PLD2, FBXW11, KALRN, ZNF358, E2F5, ECM1, FBXO2, TRIM15, CCR9, ATG16L1, UBE2Q1, ATG10,
ALDH3A2, HTR2C, ZNF471, NEUROD1, DRC11, LGALS12, SLC25A21, ANKRD40CL, DGKE, RECQL4, UNC13B, TRIM36, CFAP298, CKMT1A, ZNF155, SIRT5, SLC17A5, POLH, GP5, RHOQ, PSG2, GPM6A, HLX, SCN8A, EFR3B,
GTF2F2, ZNF132, EDDM3A, GET1, TLL1, RNF44, P2RY4, ZNF81, MSLN, HOXD12, PPARGC1B, ALK, ESR2, TUBGCP2, BEX4, PACSIN1, APOBR, ASAP2, BTBD2, COL2A1, NEBL, BTNL2, LHX6, NCAN, BHMT2,
IL17F, SBSPON, SORBS3, SCN11A, TRPC5, CRYBA1, IPO13, CUBN, GALP, FGF23, GUCY1A2, RNF167, TMEM39B, LOC107985101, CHAC1, HECW1, MORC1, PELI1, PI4K2A, PLPPR4, AMOTL2, DENND2D, GABRG3, AQP7, VARS1,
NPBWR2, FJX1, ST6GALNAC5, ZNF480, SCTR, SLC15A1, KLK10, MAPKAP1, FOXE3, GTF3A, MYH9, TEX12, GPR12, UPB1, ST8SIA2, ANP32D, LPL, FAM135A, HABP2, FBXO40, GDI1, DDX41, IPO8, SMPD3, KCNIP1

Decreased expression (385):
CDKN1B, MYC, CDK7, FASTKD5, NFKBIA, IER3, TIMM9, CASP3, TRIB1, RFC2, ANKRD10, KHDC4, PCNA, ZW10, DUSP6, KLHL21, SUV39H1, RPP38, KEAP1, CD58, IARS2, ZBTB35, ID2, TXLNA, HSPA1A,
C2CD5, TOP2A, KDM3A, MELK, DNAJB1, TWF2, DDIT4, NUP85, NCK1, ABCF3, ZDHHC6, TCERG1, SLC7A5, PUF60, SACM1L, PLEKHJ1, EAPP, TARBP1, CASC3, RGS2, GLOD4, AKAP8, RNMT, TM9SF2, HERPUD1,
THAP11, ARID4B, G3BP1, CEBPA, TCTN1, NISCH, PIK3R4, ATP1B1, JMJD6, ARID5B, TATDN2, LBR, ADO, TXNRD1, TBP, FAT1, PPP2R3C, HOXA5, TLR4, ZCCHC8, MAP3K4, MAT2A, IBTK, MSH6, ZMIZ1,
TBPL1, CDK1, RABGEF1, DCK, INPP1, TOMM70, HSD17B11, PIP4K2B, BCL10, EGR1, ABL1, UFM1, SUZ12, SPAG4, ARGLU1, AURKA, DNM1L, CCNA2, CDKN2AIP, HMGCR, TLCD3A, CLTC, NRBF2, PRPF38B, COG7,
IER2, MINDY1, RBM15, RNASE7, WDR37, NUP62, VGLL4, COPB1, ST6GALNAC2, CRLF3, TBC1D3G, HEATR1, BCOR, AARS1, SCAF8, UBE3C, NRIP1, TM9SF3, GLB1, NPTN, ISOC1, WDR82, SASH3, ZBTB11, CASP7,
BNIP3L, CCT3, MGA, GGNBP2, SRC, ADAM10, CAPN7, NPC1, RPL36AL, BLCAP, TEFM, INTS3, NOP56, SRP54, NKAPD1, HMGCS1, TUBB6, PMPCA, GNL3, TGIF1, GTPBP8, DHRS2, CWC25, ZNHIT3, HAPSTR1,
ZNF586, UTP6, MLEC, PLOD1, CEMIP2, IRF2, SNAPC1, CYTH1, CHD1, OXSM, CHSY1, ZNF443, PKIG, IQGAP2, IDH1, EXOSC9, IGHMBP2, DHRS7, KANSL2, DUSP14, PRPF39, SEC16A, ZZZ3, MRPL46, SLC19A2,
CCNB2, BAZ1A, RBM7, MKRN2, RALGDS, ADNP, SMIM10L1, WEE1, TMEM11, TTC4, APMAP, HMGXB4, RBM48, C5, DBR1, VCPKMT, SETX, TSC1, UAP1, RBM39, ZNF518A, GABPB1, ANKRD17, LARP4, RPS6KC1,
GTF2B, SLC33A1, SBNO1, SNUPN, RESF1, SEC24A, GOLGA8A, MTO1, IP6K2, ARCN1, TLE1, UTP3, CDPF1, MFAP1, RBM14-RBM4, TFB2M, HHEX, LASP1, CRBN, EIF4H, SDAD1, TNFRSF1A, ZNF267, CEP76, ADGRE1,
MRPS2, FOSL1, HLA-DMA, ATMIN, MAGED1, RHOF, ZNHIT6, ZBTB24, RBM15B, LOC102724023, CSTF1, NUP43, KANSL1, SHOC2, ZBTB25, VPS4B, SNX11, PLIN3, SESN1, BICRAL, IGFBP1, KCNE4, BRD1, ARID4A, CDC25B,
OTUD3, CHERP, SLF2, PTS, AGA, SMG8, TRAF1, BUD23, NUDT19, RIOK2, EDEM1, CEP192, TSPYL1, MED17, B4GAT1, ARFIP2, SAV1, PCF11, TBK1, OAT, GCNT1, MALT1, CDC123, SKIC2, WASHC4,
MED23, MDN1, SSUH2, YTHDF2, HEXIM1, RPAP3, FBXO11, HDAC1, FNBP4, NOL8, FBXO34, MUL1, RAB9A, MTF2, MGST2, GOLT1B, ASDURF, RBM6, YTHDF1, SPTAN1, MANF, GMFB, NME6, INTS13, MPPE1,
ZFYVE16, TTF1, MSL2, ZNF217, MARCHF7, BRIX1, MAPK6, TMED3, WDR6, TGDS, AKAP10, REXO4, WDR43, KDM5A, BST2, PSMG2, SLC25A38, SPINK2, SLC38A2, PRDX1, FAM216A, CNPY3, PSRC1, SCML2, PISD,
PLCXD1, SLC35A1, BATF3, TMEM248, KLHL9, PPP1R8, TRAFD1, BCL11B, LTF, ZC3H11B, YTHDF3, JPT1, TFB1M, SIAH2, NIP7, DCLRE1C, RFWD3, ZNF207, PCTP, APOBEC3C, NEK7, NCOA4, RNF4, ZDHHC7, TM2D3,
CNIH1, KBTBD4, BLVRA, MARCKSL1, CST2, CENPN, CKLF-CMTM1, SDF2, SUCO, CTR9, TFAM, STAT5A, BAHCC1, EPS15, IPO7, SLC25A36, CCDC59, INSL4, PALB2, SLC25A37, RABIF, LAIR2, ODF2, TENT5A, TERF2IP,
LOC124907782, RSRC2, RPL36, MRPL18, ZNF761, CLIP2, TRIB3, RPP30, TAGLN, USP20
